Organism: Homo sapiens
Source: Enrichr library Table Mining of CRISPR Studies
Set type: hits from tables of published CRISPR screens

Genes (23):
PSEN1, HTR2A, APP, SLC6A4, SOX10, ANK1, COMT, REELIN, NR3C1, SORBS3, BDNF, TBXA2R, BACE1, PP1, DUSP22, MT-CO2, ADCYAP1R1, MAOA, FKBP5, MAP2K1, SLC6A3, GRM2, MAN2C1

Gene list: Traumatic ptsd dysregulation alzheimer schizophrenia, PMC5493012 (Table2)
Study: PMC5493012
